Gene list: Roxadustat_A-427
Species: Homo sapiens
Database: Harmonizome dataset Tahoe Therapeutics Tahoe 100M Perturbation Atlas
Description: Roxadustat perturbation in A-427 cell line (Tahoe Therapeutics)
Set type: drug perturbation
Association: gene-drug perturbation associations by differential expression of gene following drug perturbation
Measurement: gene expression by RNA-seq

Increased expression (100):
SLC2A3 KDM3A HNRNPA2B1 PCBP2 MED13L EIF4A2 ITGB1 CCNL1 PUM2 MARCHF6 HNRNPH1 BIRC6 RBM39 USP34 NPM1 ZNF292 ERRFI1 PGK1 PDK4 BIRC2 CXADR EGLN1 TNPO1 OGA MDM2
AHNAK CRIM1 NEK7 XPO1 MATR3 ZNF217 TFG BRWD3 CHD1 USP9X TMSB10 EIF3A NCKAP1 CDK17 APP UBA6 ARHGAP12 ADAM17 MEMO1 ADAM9 AKT3 PPP2R2A MLLT10 RPS12 NBAS
NAMPT PPP4R1 CPOX SREK1 SMG1 QKI YBX3 CNOT2 KDM6A PPP1CB FXR1 PPP6R3 THOC1 RBPJ KMT2E ECT2 TMEM41B TNRC6A EIF4B PICALM NUP58 KLHL24 KMT2C CDK19 PER1
DSCAM GSK3B RICTOR ARRDC3 SPAG9 NDUFV2 UBE2D3 LUC7L3 TAF1D PDE4B RPS3 GARS1 NCOR1 RNF145 DYRK1A YEATS2 FBXO11 PJA2 WSB1 GASK1B CDC73 ZEB1 CEP70 CAMTA1 BTAF1

Decreased expression (100):
- GAPDH (glyceraldehyde-3-phosphate dehydrogenase)
- VIM (vimentin)
- HSP90AA1 (heat shock protein 90 alpha family class A member 1)
- SEMA3A (semaphorin 3A)
- NLGN1 (neuroligin 1)
- HMGA2 (high mobility group AT-hook 2)
- ACTG1 (actin gamma 1)
- EHBP1 (EH domain binding protein 1)
- SERPINB2 (serpin family B member 2)
- AREG (amphiregulin)
- PCDH7 (protocadherin 7)
- RAB7A (RAB7A, member RAS oncogene family)
- EGR1 (early growth response 1)
- HSPD1 (heat shock protein family D (Hsp60) member 1)
- BIRC3 (baculoviral IAP repeat containing 3)
- DPYD (dihydropyrimidine dehydrogenase)
- SEMA3C (semaphorin 3C)
- TUBA1B (tubulin alpha 1b)
- MMP12 (matrix metallopeptidase 12)
- HMGA1 (high mobility group AT-hook 1)
- MSRB3 (methionine sulfoxide reductase B3)
- LRRTM4 (leucine rich repeat transmembrane neuronal 4)
- SCD (stearoyl-CoA desaturase)
- PITPNC1 (phosphatidylinositol transfer protein cytoplasmic 1)
- ADIPOR2 (adiponectin receptor 2)
- MKI67 (marker of proliferation Ki-67)
- BCHE (butyrylcholinesterase)
- RIMS2 (regulating synaptic membrane exocytosis 2)
- BPTF (bromodomain PHD finger transcription factor)
- CUBN (cubilin)
- ANKRD12 (ankyrin repeat domain 12)
- NHSL1 (NHS like 1)
- ZNF804A (zinc finger protein 804A)
- ROBO2 (roundabout guidance receptor 2)
- TAS2R14 (taste 2 receptor member 14)
- HSP90AB1 (heat shock protein 90 alpha family class B member 1)
- LOC102724023 (glutamine amidotransferase class 1 domain containing 3B)
- ANKS1B (ankyrin repeat and sterile alpha motif domain containing 1B)
- RASAL2 (RAS protein activator like 2)
- CCT6A (chaperonin containing TCP1 subunit 6A)
- SMC4 (structural maintenance of chromosomes 4)
- ACTR2 (actin related protein 2)
- INTS6 (integrator complex subunit 6)
- PFN1 (profilin 1)
- POTEF (POTE ankyrin domain family member F)
- TPM4 (tropomyosin 4)
- MAP1B (microtubule associated protein 1B)
- CUX1 (cut like homeobox 1)
- MAP1LC3B (microtubule associated protein 1 light chain 3 beta)
- CCND1 (cyclin D1)
- EIF4G3 (eukaryotic translation initiation factor 4 gamma 3)
- TBCA (tubulin folding cofactor A)
- VTI1A (vesicle transport through interaction with t-SNAREs 1A)
- P4HB (prolyl 4-hydroxylase subunit beta)
- PRH1 (proline rich protein HaeIII subfamily 1)
- KCNQ5 (potassium voltage-gated channel subfamily Q member 5)
- CCN2 (cellular communication network factor 2)
- CSMD3 (CUB and Sushi multiple domains 3)
- RABGAP1L (RAB GTPase activating protein 1 like)
- CCSER1 (coiled-coil serine rich protein 1)
- SRGAP1 (SLIT-ROBO Rho GTPase activating protein 1)
- AKAP12 (A-kinase anchoring protein 12)
- CENPF (centromere protein F)
- NAV3 (neuron navigator 3)
- DLC1 (DLC1 Rho GTPase activating protein)
- EIF4G1 (eukaryotic translation initiation factor 4 gamma 1)
- MTAP (methylthioadenosine phosphorylase)
- ZSWIM6 (zinc finger SWIM-type containing 6)
- ASXL2 (ASXL transcriptional regulator 2)
- COMMD10 (COMM domain containing 10)
- TOP2A (DNA topoisomerase II alpha)
- RPS8 (ribosomal protein S8)
- ROCK2 (Rho associated coiled-coil containing protein kinase 2)
- OLR1 (oxidized low density lipoprotein receptor 1)
- DNAJA1 (DnaJ heat shock protein family (Hsp40) member A1)
- LDHB (lactate dehydrogenase B)
- HSP90B1 (heat shock protein 90 beta family member 1)
- PHLDA1 (pleckstrin homology like domain family A member 1)
- PRDX1 (peroxiredoxin 1)
- SLC7A11 (solute carrier family 7 member 11)
- CANX (calnexin)
- ASPM (assembly factor for spindle microtubules)
- RPS23 (ribosomal protein S23)
- S100A10 (S100 calcium binding protein A10)
- L3MBTL4 (L3MBTL histone methyl-lysine binding protein 4)
- STAU2 (staufen double-stranded RNA binding protein 2)
- TUBA1C (tubulin alpha 1c)
- ITGA2 (integrin subunit alpha 2)
- MTHFD1L (methylenetetrahydrofolate dehydrogenase (NADP+ dependent) 1 like)
- CEP112 (centrosomal protein 112)
- FSTL5 (follistatin like 5)
- BRI3BP (BRI3 binding protein)
- KRR1 (KRR1 small subunit processome component)
- PPDPF (pancreatic progenitor cell differentiation and proliferation factor)
- PCNX4 (pecanex 4)
- RANBP17 (RAN binding protein 17)
- MARCHF4 (membrane associated ring-CH-type finger 4)
- XRCC5 (X-ray repair cross complementing 5)
- RPS2 (ribosomal protein S2)
- GNAS (GNAS complex locus)
